# CP-673451

Organism: Homo sapiens
Source: Harmonizome dataset LINCS L1000 CMAP Chemical Perturbation Consensus Signatures
Set type: small molecule perturbation
Association: gene-small molecule associations by differential expression of gene following small molecule perturbation
Measurement: gene expression by L1000 assay

Increased expression (1):
- ABHD6 (abhydrolase domain containing 6, acylglycerol lipase)
